Gene list: CRCGN015_HEPG2_48H:E24
Species: Homo sapiens
Database: Harmonizome dataset Carcinogenome Chemical Perturbation Carcinogenicity Signatures
Description: norethindrone 11.12 um perturbation at 48 h in HEPG2 (Carcinogenome)
Set type: small molecule perturbation
Association: gene-small molecule perturbation associations by differential expression of gene following small molecule perturbation
Measurement: gene expression by L1000 assay

Increased expression (3):
MCOLN1, TBX2, DNMT3A

Decreased expression (5):
BIRC2, TM9SF3, MT1X, PSMD10, FBXL12
